Gene set: AA-27-TF89_10uM
Species: Homo sapiens
Database: Harmonizome dataset NIBR DRUG-seq U2OS MoA Box Gene Expression Profiles
Description: Dose=10uM, 1-(6-((2-((6-Amino-5-nitropyridin-2-yl)amino)ethyl)amino)-2-(2,4-dichlorophenyl)pyridin-3-yl)-4-methylpiperazin-2-one targeting GSK3B (Novartis, 11548266)
Link: https://pubchem.ncbi.nlm.nih.gov/compound/11548266
Set type: drug perturbation
Association: gene-drug perturbation associations by differential expression of gene following drug perturbation
Measurement: gene expression by RNA-seq

Increased expression (92):
KRTAP19-5, IGFL2, CST1, ATF4, CST4, CST2, RACK1, GADD45G, NSMF, RPL13A, NKD1, SLC1A5, EEF1D, RBP1, KRTAP2-3, SLC3A2, SPRR2D, LAYN, TNFRSF11B, TMC8, EIF1, TMEM147, RPL3, TAFA5, CCND2,
BAG1, RPL12, ATP6V0B, MYH15, NBEAL1, CST7, FSTL4, FOXD1, RPS19BP1, ANO3, SLC2A3, MED10, PYCR1, ZFAND2A, MTHFD2, AKR1A1, EBNA1BP2, SHISA2, NRG1, RPL37, TXNL4A, MGAT5, NELL2, SSR2, RNF43,
EIF3L, BABAM2, RPL4, CTSC, SHMT2, MTCH1, RPL7A, NOP53, AUP1, EEF1A1, MARCKSL1, C8orf33, DCBLD2, TPT1, FLOT1, EIF4EBP1, BMP4, TESC, KLRC2, NUPR1, QRFPR, MMP3, EIF3H, ENTPD8, LRRC37B,
RPL8, UPP1, EMILIN2, SUGCT, RPL5, FAM107B, MKNK2, CCNB1IP1, SMOX, TRIM16, SLC6A8, DHX33, TNNC1, RPL19, SELENOW, GNG11, ITIH5

Decreased expression (209):
SERPINE1, CLPTM1L, CRYAB, TPM1, MT2A, C19orf33, EDN2, DHRS2, ID1, TNNI3, MT1E, MYL2, TGM2, TIMP3, FDFT1, CPA4, STMN1, RRM2, PDXK, C1orf198, HSPB1, COX5B, CALM2, NNMT, CAV1,
UBE2C, FHL2, BNIP3L, MYL6, F2R, GPRC5A, DYSF, C12orf57, FIBCD1, BEX2, LRRC20, ACKR3, ANXA8L1, TXNRD2, COL1A1, CCDC85B, PINK1, COX8A, AP1M2, CITED2, ZNHIT1, CCDC167, GADD45B, PLIN3, KRT18,
DYNLL1, GSDMD, TAGLN, IFITM3, SNAPC1, CAVIN1, RPS27L, GSN, JADE1, TNNT2, NF2, FIS1, TRIP6, CLMB, CCN2, HAPLN1, MFAP2, GALK1, AXL, C19orf81, HCFC1R1, ARL2, THY1, HDAC5, DCTN3,
LOXL1, FOXS1, ZXDB, JPT1, LOXL4, POLR2L, DTYMK, TMSB4X, SPSB3, S100A2, CENPM, FSTL1, CTSL, LACTB, METRN, PLAT, TIMP2, MSMO1, CLDN4, ARF5, IFI27L2, PDK2, TMEM160, FHOD1, SYNPO,
HMGB2, TNNT1, ID3, PPP3CA, ROMO1, PDZD2, ZMIZ1, PGRMC2, MAGED1, CYTH3, CERCAM, ABHD14A-ACY1, PDLIM2, NAA38, ITGA3, NME3, LAGE3, ANAPC11, DHCR7, PMEPA1, TP53, KRT80, THOC6, ACTG1, FES,
NPC2, TMEM256, LAMA5, HRCT1, RIPOR2, CALR, GAMT, SPARC, SUN2, TPM2, ABTB1, TSPO, KRT8, CSTB, CDCA4, PLAUR, SIVA1, CD70, MVP, BEX3, REXO2, AHNAK, DAAM2, MIEF2, PPP1R13L,
GLS2, AMIGO2, SSC4D, TNFSF9, SLC22A17, LSM7, MXD3, EFNA1, SOAT2, SLC44A2, A1BG, IGFBP5, FXYD6-FXYD2, MAP3K7CL, WNT5B, UQCRQ, RHOA, MXD4, MICOS13, CISD3, ANO2, ROGDI, SMAD6, HBP1, RABAC1,
CCDC80, ARHGEF40, TRIOBP, SREBF1, MCM6, ISG15, KDELR3, BCAR1, PSRC1, MCM7, RAC2, EAPP, TMEM37, DGCR8, AP2M1, ZCCHC24, MOB3B, ERBIN, CDC20, RAB11FIP1, DEPP1, FADS2, LAMTOR4, UBALD1, DYNLRB1,
ADGRG1, TIMM17B, PCOLCE, PLAC8, SHOC1, FZD2, SMAD3, LGALS3BP, MED25
